Organism: Homo sapiens
Source: Harmonizome dataset Tahoe Therapeutics Tahoe 100M Perturbation Atlas
Set type: drug perturbation
Association: gene-drug perturbation associations by differential expression of gene following drug perturbation
Measurement: gene expression by RNA-seq

Increased expression (100):
- HSP90B1 (heat shock protein 90 beta family member 1)
- HSPA5 (heat shock protein family A (Hsp70) member 5)
- INTS6 (integrator complex subunit 6)
- DNAJC15 (DnaJ heat shock protein family (Hsp40) member C15)
- LRCH1 (leucine rich repeats and calponin homology domain containing 1)
- RPS6 (ribosomal protein S6)
- SMAD3 (SMAD family member 3)
- GBE1 (1,4-alpha-glucan branching enzyme 1)
- CYP3A5 (cytochrome P450 family 3 subfamily A member 5)
- P4HA1 (prolyl 4-hydroxylase subunit alpha 1)
- ERRFI1 (ERBB receptor feedback inhibitor 1)
- PLSCR2 (phospholipid scramblase 2)
- ASPH (aspartate beta-hydroxylase)
- RNF149 (ring finger protein 149)
- ZMYM2 (zinc finger MYM-type containing 2)
- B4GALT5 (beta-1,4-galactosyltransferase 5)
- UBR2 (ubiquitin protein ligase E3 component n-recognin 2)
- OGA (O-GlcNAcase)
- BNIP3L (BCL2 interacting protein 3 like)
- KMT2C (lysine methyltransferase 2C)
- LUC7L3 (LUC7 like 3 pre-mRNA splicing factor)
- HIVEP3 (HIVEP zinc finger 3)
- RPLP1 (ribosomal protein lateral stalk subunit P1)
- AHNAK (AHNAK nucleoprotein)
- RPS8 (ribosomal protein S8)
- PRELID2 (PRELI domain containing 2)
- HNRNPA2B1 (heterogeneous nuclear ribonucleoprotein A2/B1)
- RPL37A (ribosomal protein L37a)
- ANKRD10 (ankyrin repeat domain 10)
- DSCAM (DS cell adhesion molecule)
- HCN1 (hyperpolarization activated cyclic nucleotide gated potassium channel 1)
- RPL23 (ribosomal protein L23)
- CALR (calreticulin)
- AHI1 (Abelson helper integration site 1)
- PLOD2 (procollagen-lysine,2-oxoglutarate 5-dioxygenase 2)
- GOLGA4 (golgin A4)
- RPS12 (ribosomal protein S12)
- BIRC6 (baculoviral IAP repeat containing 6)
- PDK3 (pyruvate dehydrogenase kinase 3)
- SLC2A1 (solute carrier family 2 member 1)
- RPL35A (ribosomal protein L35a)
- PAN3 (poly(A) specific ribonuclease subunit PAN3)
- MGAT5 (alpha-1,6-mannosylglycoprotein 6-beta-N-acetylglucosaminyltransferase)
- TTC3 (tetratricopeptide repeat domain 3)
- UBR5 (ubiquitin protein ligase E3 component n-recognin 5)
- TBPL1 (TATA-box binding protein like 1)
- TXNIP (thioredoxin interacting protein)
- MYH9 (myosin heavy chain 9)
- NDRG1 (N-myc downstream regulated 1)
- RPL26 (ribosomal protein L26)
- MCTP2 (multiple C2 and transmembrane domain containing 2)
- NAP1L1 (nucleosome assembly protein 1 like 1)
- PDIA6 (protein disulfide isomerase family A member 6)
- AP3B1 (adaptor related protein complex 3 subunit beta 1)
- RPS3 (ribosomal protein S3)
- SEMA4B (semaphorin 4B)
- TBC1D22A (TBC1 domain family member 22A)
- ZNF638 (zinc finger protein 638)
- PRRC2C (proline rich coiled-coil 2C)
- SBF2 (SET binding factor 2)
- DLG1 (discs large MAGUK scaffold protein 1)
- ARRDC3 (arrestin domain containing 3)
- NUCB2 (nucleobindin 2)
- RPL12 (ribosomal protein L12)
- RPS19 (ribosomal protein S19)
- PDIA4 (protein disulfide isomerase family A member 4)
- ATP2C2 (ATPase secretory pathway Ca2+ transporting 2)
- USP3 (ubiquitin specific peptidase 3)
- DDIT4 (DNA damage inducible transcript 4)
- ENOX1 (ecto-NOX disulfide-thiol exchanger 1)
- PPP6R3 (protein phosphatase 6 regulatory subunit 3)
- ARGLU1 (arginine and glutamate rich 1)
- ENO1 (enolase 1)
- AKAP9 (A-kinase anchoring protein 9)
- SSR1 (signal sequence receptor subunit 1)
- PHC3 (polyhomeotic homolog 3)
- PJA2 (praja ring finger ubiquitin ligase 2)
- MLPH (melanophilin)
- RPL7 (ribosomal protein L7)
- PTEN (phosphatase and tensin homolog)
- EREG (epiregulin)
- BTBD9 (BTB domain containing 9)
- PNISR (PNN interacting serine and arginine rich protein)
- HBS1L (HBS1 like translational GTPase)
- ZC3H13 (zinc finger CCCH-type containing 13)
- MINDY2 (MINDY lysine 48 deubiquitinase 2)
- XPO1 (exportin 1)
- FNDC3B (fibronectin type III domain containing 3B)
- ERO1A (endoplasmic reticulum oxidoreductase 1 alpha)
- UACA (uveal autoantigen with coiled-coil domains and ankyrin repeats)
- HYOU1 (hypoxia up-regulated 1)
- MXI1 (MAX interactor 1, dimerization protein)
- RNF145 (ring finger protein 145)
- RSF1 (remodeling and spacing factor 1)
- DHRS3 (dehydrogenase/reductase 3)
- RPS17 (ribosomal protein S17)
- RPL18 (ribosomal protein L18)
- STARD4 (StAR related lipid transfer domain containing 4)
- FANCI (FA complementation group I)
- CD46 (CD46 molecule)

Decreased expression (100):
EPSTI1, EGR1, LYZ, STAT1, LMO7, MX1, MACC1, EPS8, SPATA13, PARP14, SYNE2, RIGI, RNF213, ZMYND8, SLC12A2, MX2, FOS, LOC102724023, TMC5, JUN, PLSCR1, EZR, IFIT3, C6orf132, EXT1,
ITGA6, STAT3, XAF1, HLA-B, RABGAP1L, SP100, EPHB2, MYO1E, NCOA7, GAPDH, SQSTM1, PLA2G2A, GCLC, NCKAP5, PMP22, RAB7A, IRF1, IGFBP3, ERBIN, NFKBIZ, EIF2AK2, RAB11FIP1, IFIT2, MAML2, ITPKC,
ETV6, SLC7A1, IFIH1, OAS1, CMPK1, MUC13, MUC20, FMN1, CCNL1, TM4SF1, FTH1, SLC38A1, IFI27, LAP3, TMEM62, SCD, PARP4, MECOM, PARP9, LCN2, ANXA2, OASL, NAMPT, SDCBP2, ACTG1,
TNFSF10, APOL6, ZNFX1, HLA-E, GCC2, ARHGEF38, NPSR1, ATP10B, SNTB1, MCU, BLZF1, SPTBN1, TRIM2, TSHZ2, RBM47, ZBTB20, NAALADL2, OCLN, TC2N, INPP4B, LOC112694756, KLF6, LDLRAD4, NT5C2, N4BP2L2

Set: Pravastatin (sodium)_COLO 205
Pravastatin (sodium) perturbation in COLO 205 cell line (Tahoe Therapeutics)
